Organism: Homo sapiens
Source: CM4AI KOLF21J CRISPRi Gene Perturbation Atlas, Harmonizome

Up-regulated genes (204):
ACAD8, ACSM5, ADAM2, ADGRA1, ADTRP, AGT, AIPL1, ALX4, ANKRD53, ANTKMT, ANXA1, APLNR, ARMCX2, ASCL1, BRI3, C11orf86, C1orf141, C8orf74, CABCOCO1, CATSPERZ, CCR3, CCR6, CDH19, CELA1, CFAP184,
CFAP47, CFC1, CHRDL2, CIMIP1, CITED1, CLDN14, CLDN34, CLDN9, CLEC4A, CNR1, COG4, COPG2, COX7A1, CPB1, CRYBB3, CRYGA, CUL2, CYP17A1, CYP1A1, CYP4F22, DEFB134, DENND2B, DERA, DMRTC1B, DMTN,
DNAJC15, DUSP13B, EGR3, EIF2S3B, ENOX1, EVI2A, EXOC3L4, FAIM2, FAM135B, FAM161B, FAM216B, FAM3B, FBXL13, FGF6, GFAP, GIMAP4, GJC2, GNAS, GOLGA6L7, GOLGA6L9, GP1BB, GPM6B, GPR22, GPR50, GPR88,
GRAP, GRHL3, H2BW2, HBA2, HES4, HGD, HLA-DQA1, HSD17B12, HSPA1L, HTR4, IFITM5, IL22RA1, IL7R, IQCN, IRF8, ITGAL, KCNK3, KLHL2, LACC1, LCN9, LMX1A, LRRC32, LRRCC1, MEIOB, MFSD11,
MRPL1, MSX1, MUC22, MYCT1, MYO7B, NCK1, NEIL3, NLRP6, NPFF, NPSR1, ODF1, ODF4, OLAH, OLFM4, OR10A3, OR11A1, OR2A42, OR56A4, OR9H1, PASD1, PAX7, PCDHA8, PCDHGA4, PCDHGB4, PDIK1L,
PGBDF, PGR, PI15, PLGLB1, PLPP4, PLRG1, PON1, PRG4, PRKACA, PRM1, PTPN7, PVRIG, RAB7B, RAVER2, RBAK, RHOV, RNF113B, RPL9, SAMD11, SCNN1G, SDSL, SEMG1, SERPINA5, SH2D6, SHE,
SIGLEC11, SLC22A14, SLC22A16, SLC24A5, SLC34A2, SLC9C2, SLFN12L, SMIM38, SMIM40, SPEN, SPINK6, SPINK9, SPRED2, SPRR2A, ST6GALNAC1, STEAP1B, STING1, SUPT4H1, TAS2R41, TAS2R50, TBX10, TCAP, TCF25, TDRD6, TEX19,
TF, TFAP2B, THSD8, TLDC2, TLR8, TMC3, TMEM191B, TMIGD2, TNFRSF13B, TNFSF8, TNR, TPRX1, TRAK1, TRHR, TRPV5, TSPAN19, TTLL2, TTR, UBXN2A, UNC93A, UPB1, VANGL1, VTI1A, WDR97, WFDC11,
ZBTB17, ZGPAT, ZNF225, ZNF534

Silenced gene: RAX
